# LJP005 SKBR3 3H-dovitinib-3.33

Organism: Homo sapiens
Source: Enrichr library LINCS L1000 Chem Pert
Set type: genes differentially expressed after treatment with a drug or compound
Resource: https://clue.io/

Up-regulated or higher (51):
ADAM8 ALCAM ANK3 ASPN BEX4 BGN C4BPA CCL2 CCL4 CEBPD CPA3 CX3CL1 CX3CR1 CXCL8 DUSP2 DYSF FCER1G FRZB FXYD6 GALNT3 GCH1 HBB ICAM1 IDO1 IER3
IKBKB INHBA IRF1 LTF LYZ NFKBIA PAK1 PNMA2 PTN RGCC RGS5 RRAS2 SEL1L3 SERPINA1 SGK1 SLC2A6 SOD2 TNFAIP3 TPSAB1 TPSB2 TSPAN8 TYROBP VCAM1 XIST ZC3H12A
ZFP36

Down-regulated or lower (27):
- TRIM2 (tripartite motif containing 2)
- CYBA (cytochrome b-245 alpha chain)
- CXCL13 (C-X-C motif chemokine ligand 13)
- FAS (Fas cell surface death receptor)
- DSP (desmoplakin)
- COL1A1 (collagen type I alpha 1 chain)
- EIF5A (eukaryotic translation initiation factor 5A)
- CTTN (cortactin)
- MAGEA3 (MAGE family member A3)
- H2AC25 (H2A clustered histone 25)
- PLA2G2A (phospholipase A2 group IIA)
- KIF20A (kinesin family member 20A)
- APLP2 (amyloid beta precursor like protein 2)
- TSPAN13 (tetraspanin 13)
- TTC3 (tetratricopeptide repeat domain 3)
- BZW2 (basic leucine zipper and W2 domains 2)
- FGFR2 (fibroblast growth factor receptor 2)
- GPATCH8 (G-patch domain containing 8)
- CD9 (CD9 molecule)
- DHRS2 (dehydrogenase/reductase 2)
- PITX1 (paired like homeodomain 1)
- KIF14 (kinesin family member 14)
- NKTR (natural killer cell triggering receptor)
- MAGEA6 (MAGE family member A6)
- CRABP2 (cellular retinoic acid binding protein 2)
- PROM1 (prominin 1)
- MTDH (metadherin)
